Gene list: GPR25
Species: Homo sapiens
Database: Harmonizome dataset CM4AI KOLF21J CRISPRi Gene Perturbation Atlas
Description: G protein-coupled receptor 25. This gene is intronless and encodes a member of the G-protein coupled receptor 1 family. G-protein coupled receptors are membrane proteins which activate signaling cascades as a response to extracellular stress. This gene has been linked to arterial stiffness. [provided by RefSeq, Nov 2012] (NCBI Entrez Gene Database, 2848)
Set type: gene perturbation
Association: gene-gene perturbation associations by differential expression of gene A following perturbation of gene B
Measurement: gene expression by RNA-seq

Increased expression (182):
ELSPBP1, PTPRC, TREM1, CDH5, WDR87, OR1I1, ENTHD1, CD209, SCO2, FAM167A, ATP6V1F, XPNPEP2, GGT5, RPS18, PCDHA3, P2RY4, TAS2R3, TAS2R5, HNF4A, GPR4, PCDHB6, ZNF467, FSCN2, MS4A18, LCN12,
KCNE4, AOX1, CRX, GMNC, B3GNT3, CACNG1, PRAMEF20, TM4SF1, UNC13C, MYBPC3, UCP1, APOA2, XCL1, RSPO3, LIM2, CLEC14A, OR1R1, GARIN6, ODAPH, CCDC190, SPATA46, GPRASP3, CCN6, GBP3, ZAR1,
H2AC1, DNAAF6, ACKR5, LINC02268, ADAMTSL4-AS2, C1orf232, H3-7, TMEM272, CLEC20A, STPG3, FIMP1, OR6F1, TREX2, GJD2, TFEC, TLR8, TMEM235, ULBP1, HSP90AB1, CD79A, DSG1, FOXI2, SAA1, BDKRB2, TSPAN8,
RTL1, F3, GATA5, CNTN5, DLK2, PGA5, CLDN2, CGB2, PMP2, SMIM22, PLEKHS1, FRG2C, ONECUT3, KLK12, MUC5AC, WDR72, TMIGD3, PLGLB2, PSORS1C1, CNTF, PATE2, HP, CCL27, ISL1, ALDH3B2,
CDH19, ENTPD8, TMBIM6, EWSR1, F2RL3, SULT2A1, IL21R, C2CD4A, GLOD5, EBLN1, SCGB1D2, IFITM5, KLK3, APOL4, SULT1C3, KLHL13, AREG, GP2, CD33, AMIGO3, WFDC11, TYR, SOST, BTBD19, ERVV-1,
LRRN4, TTC24, GALNTL5, ZC3H11B, NRGN, PTCRA, TMPRSS13, CAPZB, GDPD3, MAGED4B, RPL7A, PRH2, HMGB4, ANGPTL3, C1orf105, CAPSL, PRR22, ELOVL1, CEP164, RMP24, FRMPD2, LRRC56, AKR1B15, TMEM184A, ZNF846,
PLGRKT, MRPL36, SCD5, TMEM185A, NCK1, CTSS, MRPL12, CRBN, MKX, PSMD12, CHD9, IRAK2, RPL37, LEPR, NPHS1, PRKRA, CENPV, PCDHB12, ANP32E, CALM2, MITF, BLOC1S1, CTDNEP1, RPS25, ANXA6,
IL18, MFAP1, BICC1, CYB5R3, KDELR1, PFN1, MLST8

Decreased expression (84):
SFR1, AHI1, RNF150, ZCCHC12, SMPDL3A, SCMH1, RTL10, HSPA1B, ATOSB, WIZ, TENM4, JADE3, UBAP2L, GPC6, GFRA1, C1orf202, NPY5R, GAK, WFS1, SLC35F4, SERPINE2, CAB39L, FGF9, TMPRSS6, LHX6,
GAD1, ARHGDIB, CD68, GNRH2, SLC6A18, SELPLG, CDH6, KLHL15, HORMAD1, STX11, GSDMA, KLF4, TDRD10, KLK15, SAMD7, ITGB7, CTSF, MLN, GPR150, SPATA17, PLA2G2C, OPRK1, CLIC5, CD8B, GPR34,
SP100, ABCA13, ANKRD33, AGR2, STAB1, HSPB9, XRCC6, MSMP, ADAM20, OTX2, BEND7, ZNF320, RNGTT, RARB, CDK9, ZNF189, SLC39A3, USP53, SPON2, LAPTM4B, MTDH, IRS2, PPP5C, ARHGAP25, OLFML2A,
IGSF11, KCNJ2, IFIT1, IFI35, ANKH, SMIM29, CCDC137, GATD3, CENPE
